# CPC014 PC3 6H-BRD-A06929388-10.0

Organism: Homo sapiens
Source: Enrichr library LINCS L1000 Chem Pert
Set type: genes differentially expressed after treatment with a drug or compound
Resource: https://clue.io/

Up-regulated or higher (60):
CRBN, NPRL3, DDX52, RRP1B, REEP4, SFRP1, ARRB1, CAPRIN1, HOMER2, HSPH1, DTL, GGCX, IGHM, CCR3, AAK1, CDC25B, CLEC11A, HSP90B1, TJAP1, DICER1, DNMT1, NRG1, CD81, SMNDC1, EP300,
ACAA2, ATP6V0A2, CEP290, DCTN5, CASKIN2, APAF1, APOE, YWHAE, CDHR1, ADCY2, CLN3, PPP1R14B, ST18, CCKAR, C6orf62, MAP2K7, SYNGR3, SMG7-AS1, ISG20L2, SOS2, DNTTIP2, NPEPL1, GNAI3, RPP38, MELK,
RTN3, CBLL1, ANKRD12, DCAF11, PKLR, PTK2B, EIF4B, PHGDH, AP3S2, TBC1D1

Down-regulated or lower (20):
- ACYP2 (acylphosphatase 2)
- ADCY9 (adenylate cyclase 9)
- ARID5B (AT-rich interaction domain 5B)
- ATF1 (activating transcription factor 1)
- CAPRIN1 (cell cycle associated protein 1)
- CDK16 (cyclin dependent kinase 16)
- CHRNA3 (cholinergic receptor nicotinic alpha 3 subunit)
- CLN5 (CLN5 lysosomal BMP synthase)
- CSNK1A1 (casein kinase 1 alpha 1)
- CUL4B (cullin 4B)
- DNAJB1 (DnaJ heat shock protein family (Hsp40) member B1)
- GGA2 (golgi associated, gamma adaptin ear containing, ARF binding protein 2)
- HNRNPH3 (heterogeneous nuclear ribonucleoprotein H3)
- ID4 (inhibitor of DNA binding 4)
- IL6ST (interleukin 6 cytokine family signal transducer)
- ITCH (itchy E3 ubiquitin protein ligase)
- NRCAM (neuronal cell adhesion molecule)
- PPIL2 (peptidylprolyl isomerase like 2)
- PRKACA (protein kinase cAMP-activated catalytic subunit alpha)
- STAT5B (signal transducer and activator of transcription 5B)
